Organism: Homo sapiens
Source: Enrichr library LINCS L1000 Chem Pert
Set type: genes differentially expressed after treatment with a drug or compound
Resource: https://clue.io/

Up-regulated or higher (127):
ABCC3 ADAMTS7 ADCK2 ADH5 AFF1 AGRN AKAP13 APOE ARFGAP1 ARHGAP33 ARHGAP35 ARID1A ARID5B ATF7IP ATP5MJ ATP6V0A1 ATP7A AURKA BCLAF1 C11orf71 C2CD2L CACNA1I CACNG4 CADM4 CALU
CARMIL1 CASQ1 CBLL1 CCDC59 CCDC7 CCNA2 CCND2 CD84 CDC27 CDH6 CDK2AP1 CDKL3 CDKN2D CDS2 CEND1 CETN2 CHD8 CLOCK CNOT8 CNTFR CNTNAP1 COPZ2 CPNE6 CTNNA1 CYP3A43
DHRS12 DICER1 DNASE2 DOCK9 DPM2 DRD1 DUSP10 DUSP7 DVL1 DYNC1LI2 EID1 EIF3G EIF4G3 EN1 EPS8L2 ETF1 FEN1 FN1 GLP2R GNAI3 GPATCH8 GTF2E2 H4C4 HCG9 HDGFL3
HESX1 HLF HSPH1 ID2 IDH2 IFI44L IFT81 IGHM IL27RA ITGB3 ITIH4 ITM2B KIF18B LAP3 MLN MTCL2 MYCBP NFIB NPRL3 NR4A3 OGFOD2 PGR PHKB PLCB3 PLXNB2
PMM2 PRCP PSMG1 PTK2B PTPRF RASA1 REEP5 RETREG2 RGS10 RNF34 RNH1 RPL23AP7 SMNDC1 SMYD3 SPP1 SUV39H1 TADA3 TAF1A TGFB2 TP53BP1 TRIM13 UBE2C UTP14A XBP1 ZNF148
ZNF512B ZNF91

Down-regulated or lower (183):
ABCC3, ABLIM1, ADAM11, ADAM22, ADAMTS1, ADAMTSL3, ADCK2, ADCY10, ADRB3, AGAP1, AGFG1, AGPAT4, AGRP, AHSP, AIDA, AKR1A1, AKT3, ALDH3B2, ALX3, AMACR, AMDHD2, ANGPTL2, ANKHD1, ANXA5, AOC4P,
APPL2, ARHGAP25, ARMCX2, ARPC2, ASMT, ATG4B, ATP6V1C1, AVPR1A, B3GALNT1, B3GAT3, BBS9, BCL6, BEX4, BHLHE40, BMAL2, BNIP1, BRD4, BTG3, C11orf24, CAB39, CALU, CASP3, CCL13, CCND3, CCNT2,
CD59, CD63, CD83, CDK7, CELF2, CHRNG, CHTOP, CISD1, CLPTM1, CNTNAP2, COPS7A, CPSF1, CRIM1, CROCC, CSNK1A1, CTRL, CTSE, CYBB, CYP27B1, DAB2, DAP, DBI, DCAF8, DCN, DDX41,
DHRS2, DHX34, DMAC2L, DNAI2, DNAJA3, DNAJA4, DPP6, DUS2, DUSP1, EED, EEF1E1, EGFR, EHD4, EIF2AK1, EIF2B1, ELAVL1, ERAP1, EVL, FAM162A, FAR2, FCER1G, FCGBP, FFAR2, FFAR3, FKBP4,
FKBP8, FLAD1, FLNB, FLOT1, FMNL1, FOXG1, FOXH1, FTCD, FUBP3, FUT7, G3BP1, GABRE, GALNS, GALNT7, GARNL3, GATA3, GJB1, GJC2, GK, GNAI3, GPD2, GRIN1, GSK3A, GYG2, HBS1L,
HDC, HFE, HIF1AN, HR, HROB, HSD17B11, HTATSF1, HTR3A, INPP1, ITGB3BP, JADE2, JMJD6, KAT6A, KCNC3, KHDC4, KIF14, KIF5C, KLHL21, LIPA, LPGAT1, LSM14A, MAP2K5, MBNL1, NNT, NPRL2,
NRIP3, NTAN1, NUP93, PAXBP1, POLR1HASP, PRC1, PRKAR2A, PRNP, QTGAL, RAB3GAP1, RALA, RHOV, SCP2, SFN, STAT5B, TCF3, TDRD3, TMCO1, TSR3, USP6NL, XPNPEP2, XPO7, ZNF783, ZNF839, ZNF84,
ZNHIT1, ZNHIT2, ZP2, ZPBP, ZSCAN12, ZSCAN16, ZYX, ZZEF1

Set: CPC008 A375 6H-BRD-K10846167-10.0
